Organism: Homo sapiens
Source: Harmonizome dataset Tahoe Therapeutics Tahoe 100M Perturbation Atlas
Set type: drug perturbation
Association: gene-drug perturbation associations by differential expression of gene following drug perturbation
Measurement: gene expression by RNA-seq

Increased expression (100):
- GAPDH (glyceraldehyde-3-phosphate dehydrogenase)
- NAMPT (nicotinamide phosphoribosyltransferase)
- HSP90B1 (heat shock protein 90 beta family member 1)
- HSPA5 (heat shock protein family A (Hsp70) member 5)
- PTMA (prothymosin alpha)
- LOC112694756 (uncharaterized LOC112694756)
- MYH9 (myosin heavy chain 9)
- HSP90AB1 (heat shock protein 90 alpha family class B member 1)
- MT2A (metallothionein 2A)
- ERO1A (endoplasmic reticulum oxidoreductase 1 alpha)
- VIM (vimentin)
- SPTBN1 (spectrin beta, non-erythrocytic 1)
- TRIO (trio Rho guanine nucleotide exchange factor)
- TPI1 (triosephosphate isomerase 1)
- TMSB4X (thymosin beta 4 X-linked)
- NPM1 (nucleophosmin 1)
- CANX (calnexin)
- SQSTM1 (sequestosome 1)
- GBE1 (1,4-alpha-glucan branching enzyme 1)
- P4HA1 (prolyl 4-hydroxylase subunit alpha 1)
- PLOD2 (procollagen-lysine,2-oxoglutarate 5-dioxygenase 2)
- PKM (pyruvate kinase M1/2)
- PRRC2C (proline rich coiled-coil 2C)
- B2M (beta-2-microglobulin)
- CXCL8 (C-X-C motif chemokine ligand 8)
- NAP1L1 (nucleosome assembly protein 1 like 1)
- PABPC1 (poly(A) binding protein cytoplasmic 1)
- NUCKS1 (nuclear casein kinase and cyclin dependent kinase substrate 1)
- NDRG1 (N-myc downstream regulated 1)
- EEF2 (eukaryotic translation elongation factor 2)
- CALR (calreticulin)
- SFTPA2 (surfactant protein A2)
- RBPJ (recombination signal binding protein for immunoglobulin kappa J region)
- S100A6 (S100 calcium binding protein A6)
- RPS6 (ribosomal protein S6)
- UBC (ubiquitin C)
- RPS12 (ribosomal protein S12)
- TPT1 (tumor protein, translationally-controlled 1)
- HILPDA (hypoxia inducible lipid droplet associated)
- ENO1 (enolase 1)
- TXNIP (thioredoxin interacting protein)
- APP (amyloid beta precursor protein)
- WDR45B (WD repeat domain 45B)
- HLA-B (major histocompatibility complex, class I, B)
- S100A10 (S100 calcium binding protein A10)
- RPL3 (ribosomal protein L3)
- MKI67 (marker of proliferation Ki-67)
- OGA (O-GlcNAcase)
- FAM13A (family with sequence similarity 13 member A)
- FLNA (filamin A)
- PGK1 (phosphoglycerate kinase 1)
- RPL26 (ribosomal protein L26)
- HSP90AA1 (heat shock protein 90 alpha family class A member 1)
- FNDC3B (fibronectin type III domain containing 3B)
- APLP2 (amyloid beta precursor like protein 2)
- RACK1 (receptor for activated C kinase 1)
- RPL23 (ribosomal protein L23)
- HNRNPU (heterogeneous nuclear ribonucleoprotein U)
- MAP4K4 (mitogen-activated protein kinase kinase kinase kinase 4)
- TNIP1 (TNFAIP3 interacting protein 1)
- EIF4A1 (eukaryotic translation initiation factor 4A1)
- ITGA2 (integrin subunit alpha 2)
- SOD2 (superoxide dismutase 2)
- HDLBP (high density lipoprotein binding protein)
- FTL (ferritin light chain)
- POLR2A (RNA polymerase II subunit A)
- RPS27A (ribosomal protein S27a)
- DDIT4 (DNA damage inducible transcript 4)
- AHNAK (AHNAK nucleoprotein)
- SPAG9 (sperm associated antigen 9)
- RPL37 (ribosomal protein L37)
- HDGF (heparin binding growth factor)
- KTN1 (kinectin 1)
- LMNA (lamin A/C)
- CD63 (CD63 molecule)
- YWHAE (tyrosine 3-monooxygenase/tryptophan 5-monooxygenase activation protein epsilon)
- TPM3 (tropomyosin 3)
- ARRDC3 (arrestin domain containing 3)
- RPS3 (ribosomal protein S3)
- RPS11 (ribosomal protein S11)
- RPL31 (ribosomal protein L31)
- RPL37A (ribosomal protein L37a)
- RPS8 (ribosomal protein S8)
- RPL11 (ribosomal protein L11)
- CD109 (CD109 molecule)
- PLEC (plectin)
- CSDE1 (cold shock domain containing E1)
- KDM3A (lysine demethylase 3A)
- HNRNPH1 (heterogeneous nuclear ribonucleoprotein H1)
- RPL38 (ribosomal protein L38)
- H1-0 (H1.0 linker histone)
- YWHAZ (tyrosine 3-monooxygenase/tryptophan 5-monooxygenase activation protein zeta)
- SUCO (SUN domain containing ossification factor)
- RPL19 (ribosomal protein L19)
- RPS5 (ribosomal protein S5)
- INSIG2 (insulin induced gene 2)
- PLEKHB2 (pleckstrin homology domain containing B2)
- SLC2A3 (solute carrier family 2 member 3)
- MACF1 (microtubule actin crosslinking factor 1)
- ZNF292 (zinc finger protein 292)

Decreased expression (100):
NRG1, EXT1, HMGA2, GLIS3, VCL, SYT1, FTH1, NTN4, NRP1, PHLDA1, KSR1, ZSWIM6, MBD5, PALLD, ATP2B1, AHRR, PDLIM5, FHL2, EGR1, RAB31, RAI14, NHS, TFPI, EFNA5, ITGA1,
NCOA7, PLCB1, NR3C1, KCNQ5, EPC2, AEBP2, RASAL2, HS2ST1, ZC3HAV1, DCBLD2, ZBTB20, TMEM165, DNAH5, FOSB, VEGFC, GLCCI1, VMP1, CD55, NBEA, GPATCH2L, DPYD, SOS1, IFI44L, FNDC3A, SIPA1L1,
PTPRK, INTS6, CPEB4, RBPMS, RAB10, SEMA3A, TMEM156, CCDC138, LOC102724023, ASH1L, TBC1D8, CDH11, RANBP17, ARIH1, ETV6, PRH1, CCDC91, TTC28, AOPEP, TUFT1, ANKRD28, DLG1, UBASH3B, GRIK5, BICC1,
HIPK2, SNTB1, CYP1B1, DUSP16, VCAN, NPAS2, GNGT1, ZNF644, RDH10, RIGI, TMEM178B, STAU2, ENO2, ERN1, ZCCHC7, RFX3, VPS13B, RUNX2, TAS2R14, GOLGB1, ATOSA, UBAP1, AKAP9, TSC22D1, IL1R1

Gene set: Decitabine_SW 900
Decitabine perturbation in SW 900 cell line (Tahoe Therapeutics)
